# PH-797804_HS-578T

Organism: Homo sapiens
Source: Harmonizome dataset Tahoe Therapeutics Tahoe 100M Perturbation Atlas
Set type: drug perturbation
Association: gene-drug perturbation associations by differential expression of gene following drug perturbation
Measurement: gene expression by RNA-seq

PH-797804 perturbation in HS-578T cell line (Tahoe Therapeutics)

Increased expression (100):
- IGFBP3 (insulin like growth factor binding protein 3)
- VIM (vimentin)
- MT2A (metallothionein 2A)
- TMSB10 (thymosin beta 10)
- TGFBI (transforming growth factor beta induced)
- RPS8 (ribosomal protein S8)
- SERPINE1 (serpin family E member 1)
- RPL35A (ribosomal protein L35a)
- HSP90B1 (heat shock protein 90 beta family member 1)
- FTL (ferritin light chain)
- RPS6 (ribosomal protein S6)
- SPARC (secreted protein acidic and cysteine rich)
- IER3 (immediate early response 3)
- NDRG1 (N-myc downstream regulated 1)
- LGALS1 (galectin 1)
- S100A9 (S100 calcium binding protein A9)
- TPT1 (tumor protein, translationally-controlled 1)
- TPM4 (tropomyosin 4)
- RPS3 (ribosomal protein S3)
- TIMP3 (TIMP metallopeptidase inhibitor 3)
- B2M (beta-2-microglobulin)
- IFI6 (interferon alpha inducible protein 6)
- RPL37A (ribosomal protein L37a)
- RPS12 (ribosomal protein S12)
- EXT1 (exostosin glycosyltransferase 1)
- RPS19 (ribosomal protein S19)
- HSPA5 (heat shock protein family A (Hsp70) member 5)
- LOXL2 (lysyl oxidase like 2)
- CALR (calreticulin)
- EIF1 (eukaryotic translation initiation factor 1)
- RPLP1 (ribosomal protein lateral stalk subunit P1)
- HLA-B (major histocompatibility complex, class I, B)
- PSD3 (pleckstrin and Sec7 domain containing 3)
- RPL26 (ribosomal protein L26)
- CD44 (CD44 molecule (IN blood group))
- RPLP2 (ribosomal protein lateral stalk subunit P2)
- RPL37 (ribosomal protein L37)
- CAVIN1 (caveolae associated protein 1)
- RPL36 (ribosomal protein L36)
- RPL19 (ribosomal protein L19)
- RPS24 (ribosomal protein S24)
- TMEM158 (transmembrane protein 158)
- RPL11 (ribosomal protein L11)
- LDHA (lactate dehydrogenase A)
- COL1A2 (collagen type I alpha 2 chain)
- RPL30 (ribosomal protein L30)
- RPL7 (ribosomal protein L7)
- RPS13 (ribosomal protein S13)
- FTH1 (ferritin heavy chain 1)
- STC1 (stanniocalcin 1)
- RPL23 (ribosomal protein L23)
- RACK1 (receptor for activated C kinase 1)
- IFITM3 (interferon induced transmembrane protein 3)
- PTMA (prothymosin alpha)
- IGFBP7 (insulin like growth factor binding protein 7)
- RPL31 (ribosomal protein L31)
- SERPINE2 (serpin family E member 2)
- RPS14 (ribosomal protein S14)
- CXCL8 (C-X-C motif chemokine ligand 8)
- MARCKS (myristoylated alanine rich protein kinase C substrate)
- RPLP0 (ribosomal protein lateral stalk subunit P0)
- RPL12 (ribosomal protein L12)
- RRBP1 (ribosome binding protein 1)
- RABGEF1 (RAB guanine nucleotide exchange factor 1)
- YWHAZ (tyrosine 3-monooxygenase/tryptophan 5-monooxygenase activation protein zeta)
- UQCRB (ubiquinol-cytochrome c reductase binding protein)
- ITGA2 (integrin subunit alpha 2)
- RPL28 (ribosomal protein L28)
- ASPH (aspartate beta-hydroxylase)
- LRRFIP1 (LRR binding FLII interacting protein 1)
- RPL18 (ribosomal protein L18)
- TMSB4X (thymosin beta 4 X-linked)
- RPS25 (ribosomal protein S25)
- RPL5 (ribosomal protein L5)
- RPL34 (ribosomal protein L34)
- OSMR (oncostatin M receptor)
- RPS16 (ribosomal protein S16)
- RPL13A (ribosomal protein L13a)
- EEF1D (eukaryotic translation elongation factor 1 delta)
- SP100 (SP100 nuclear body protein)
- AKAP9 (A-kinase anchoring protein 9)
- CDH13 (cadherin 13)
- KPNB1 (karyopherin subunit beta 1)
- STAT1 (signal transducer and activator of transcription 1)
- ISG15 (ISG15 ubiquitin like modifier)
- RPS17 (ribosomal protein S17)
- RPS21 (ribosomal protein S21)
- HLA-A (major histocompatibility complex, class I, A)
- RPL27 (ribosomal protein L27)
- RPL17-C18orf32 (RPL17-C18orf32 readthrough)
- ERRFI1 (ERBB receptor feedback inhibitor 1)
- RPL9 (ribosomal protein L9)
- RPS20 (ribosomal protein S20)
- STC2 (stanniocalcin 2)
- ZBTB38 (zinc finger and BTB domain containing 38)
- SEC61G (SEC61 translocon subunit gamma)
- DLG1 (discs large MAGUK scaffold protein 1)
- ATF4 (activating transcription factor 4)
- DDIT4 (DNA damage inducible transcript 4)
- HM13 (histocompatibility minor 13)

Decreased expression (100):
UBC, COL1A1, CADM1, UBR5, TRIO, PDE10A, EEF2, COL6A3, COL7A1, ATP13A3, CALU, HIVEP2, ARRDC3, MYH9, FNDC3B, TSC22D2, FN1, SPTBN1, COL4A1, QKI, SFPQ, ADAMTS6, TFG, NOTCH2, TBC1D23,
KDM3A, UAP1, JUN, SHB, PCBP2, FLNA, CCNL1, FBN1, LAMC1, COL5A1, SPOCK1, HOOK2, FOSL1, SETD5, RBM39, AHNAK, ZFC3H1, ADAM17, KDM7A, GLS2, MATR3, ABI3BP, ALKBH5, SUCO, UBA6,
HNRNPA2B1, IARS1, AHR, TNIP1, TOP2B, THBS1, ECT2, CTNNA1, DYRK1A, GSK3B, HELZ, PPP1CB, ADAM9, HNRNPC, ZNF292, LTN1, PPP3CC, CYLD, FOXJ3, SLC8A1, EGLN1, EP400, VEGFC, SBF2, THRAP3,
ETS1, HNRNPM, ICAM1, CHD1, IQGAP1, PDIA3, FAT1, EMC1, RYBP, SART1, EIF4A1, TMEM39A, IL6ST, CPEB2, SRPK2, SPAG9, CCNT2, EPS8, LENG8, RYK, UBP1, TRIP12, SMAD3, BRWD1, HNRNPA3
